Organism: Homo sapiens
Source: Enrichr library L1000 Kinase and GPCR Perturbations
Set type: genes differentially expressed after knockdown, knockout, mutation or overexpression of the named gene
Resource: https://clue.io/

Up-regulated or higher (300):
ABCC5, ABO, ACVR1B, ADAM20, ADAM30, ADAM5, ADCYAP1R1, AFF2, AKAP6, ALX4, AMHR2, ANP32CP, AQP6, ARHGEF7, ASCL3, ATP6V1D, ATXN7L3B, AVPR1A, B3GALT5, BANP, BCOR, BEND5, BLCAP, BRSK2, BTN3A3,
C14ORF56, C22orf31, CACNB2, CAPN10, CARD14, CBLB, CBX2, CCDC28A, CCDC30, CCDC87, CD101, CDKL1, CDKL2, CDKL5, CDKN2D, CEP170, CEP250, CEP41, CETN3, CHD4, CHRNA4, CIDEB, CLDN17, CNOT6, COPB1,
COPE, CXCR1, DCAF4, DDIT4, DHRS12, DIAPH2-AS1, DLG2, DLX4, DNAAF11, DNAH3, DNAJA2, DNM2, DUSP21, E2F3, ECPAS, EDA, EEF1D, EFNA2, EFR3B, EMX1, EPB41, EPS15L1, ESR2, FAM182B, FBXO38,
FBXW10B, FGF9, FOXN3-AS2, FRMD8, GABRQ, GATAD2A, GCNT4, GDF11, GGPS1, GHR, GJA9, GJB4, GPR12, GPR63, GPX5, GRID2, GRIN2B, GRIP1, GTPBP1, GZMM, H4C7, HCG9, HDAC5, HECW1, HLA-DRB4,
HOXD3, HR44, HRH2, HS3ST3A1, HS6ST1, HTR4, IFNA10, IFNA21, IGKV4-1, IGLV1-40, IGLV4-60, IL3, IL36R, IL4, INHBE, INO80D, IRS4, KCNA2, KCNE2, KCNMB3, KCNQ4, KDM3A, KIF5A, KIR2DS3, KIR3DL1,
KISS1, KLF17P1, KLF8, KLHL18, KLK14, LCN2, LENEP, LILRP2, LINC00260, LINC00574, LINC01711, LLPH, LOC100093698, LOC100505870, LOC100507164, LOC145678, LOC257152, LOC730227, LOC79999, LOXL3, LRRC1, LRRC3, LY6G6E, MAD1L1, MAL,
MAP2K5, MBOAT7, MC3R, MC5R, MCUB, MEF2D, MEPE, MFSD11, MGAT3, MGAT5, MOS, MTCL2, MTHFR, MTNR1B, MUSK, MYO3A, MYT1, N4BP1, NAGPA, NCR2, NEU3, NEUROD4, NEUROG3, NFIX, NKX2-5,
NOCT, NOL10, NOX3, NPHP4, NPY6RP, NR6A1, NRL, NSD3, NTN1, NUP43, OGDHL, OPRK1, OR1D2, OR2H1, OR2H2, OR5I1, OR7A10, P2RX6, P2RY10, PABPC1, PCDH11X, PCDHA3, PCDHB1, PDCD11, PDX1,
PHF2, PHKB, PIGB, PLA2G2E, PLAAT2, PLEKHH3, PLOD1, PMFBP1, POSTN, PPP1R37, PRDM11, PRRG3, PTCH2, RAP1GAP, RARB, RBBP4, RBM38, RBM4, RCVRN, RENBP, RNF122, RPL29, RPL3, RREB1, RSAD2,
SAMD14, SAMM50, SARDH, SART3, SCN10A, SDHAF1, SERPINA3, SERPINB13, SFSWAP, SH2D3C, SIRT3, SLC24A2, SLC26A1, SLC28A1, SLC8A1, SLC9A3, SMG6, SMR3A, SMR3B, SNAI1, SNIP1, SP4, SPR, SPRING1, SQLE,
ST3GAL5, STAT5A, TACR1, TAS2R3, TAS2R4, TBR1, TBX10, TCF20, TCP1, TDRKH, TEX13B, THAP4, TLE3, TLX3, TMEM212, TNK1, TNKS, TNPO2, TNRC6B, TPT1, TRA2A, TRGV5, TRPV1, TRPV5, TSKU,
TTC22, TTC38, TTLL5, TUB, UBOX5, URB1, USP2, USP22, VAMP2, VDAC2, VPS9D1, WHR1, ZBED4, ZBTB44, ZBTB7A, ZC3H15, ZC3H7B, ZGPAT, ZNF212, ZNF287, ZNF324B, ZNF549, ZNF778, ZNF816, ZZEF1

Down-regulated or lower (300):
GRM1, FIRRM, GINS3, MAN1A2, FGF22, ZNF318, NF2, HIKESHI, TSSC4, GLRA3, CHML, LDHAL6B, FAM149B1, UBA52, POU3F3, H4C13, TNFRSF21, AFF3, PELP1, OR7C2, OR1A1, PACS2, DCAF10, EXOC6B, BRF1,
GPD2, KRTAP1-3, CDY1, FOXL1, KDM4D, IL12B, USP49, ACADSB, FANCA, PCLAF, CDH8, PTGS2, ATAD3A, NAG18, MYBL2, TIPARP, SPATA31F2P, MT2A, SKP1, ITGB1, LOC100287387, TTPA, USP53, MINAR1, MCM3,
TLL2, ODF1, DNAJC22, CNTN5, E2F1, NEFL, IKZF4, COG2, TSPO2, KRTAP4-7, CREBL2, PTGDR, OS9, CMA1, DERA, FAM13C, HCN2, C6orf15, FBXO9, TPCN1, GLYAT, MUS81, SLC25A20, PSG4, CDC25C,
HIRIP3, SGPL1, BUB1, CALU, ARAF, PRKAG1, OR7E87P, IFI35, POLR1F, PRO2012, TLR6, HTR7P1, MGC4859, CES1P1, ANKRD36BP2, ZNF41, FNTB, CHRNE, FBXO4, KPLCE, DYRK1B, TXNRD2, VHL, WASHC5, APTX,
NELFE, GATA1, NUP188, BORCS8, XPO4, TRIP11, DUS2, DACH1, TPTE, LIG3, NPY2R, AP4E1, SHBG, TTBK2, RPS18, HFE, LINC00588, SUV39H1, BPNT1, SPATA1, LIM2, MS4A5, GABRA3, STAT2, TBC1D22B,
FLJ11292, LDAH, HTR1A, PDE6C, RMND5B, EXOSC1, DHODH, RPS13, POLR1D, ZNF839, CIAO1, OTUD7B, CLTA, EPHA5, PHLDA1, OLAH, UEVLD, ELAC1, FAM224A, LRP10, CROCCP3, FHL3, GPAA1, RPL41, POU6F1,
CMKLR1, KRT35, FHL2, MBNL3, NECTIN1, MTHFD1, PKNOX1, GPR15, ZNF200, PIWIL1, SLC25A16, C2CD5, SLC2A8, OAZ3, CD4, BACE1, CABYR, NPAT, CYB5A, AP4S1, CSTF1, PIN1, BCL7C, SMARCAL1, OR10H2,
ACTB, CREBZF, TANC2, MBNL1, WDR25, ZNF174, SCAI, DEK, NR1H3, FASTKD2, MIA2, ABI2, SPAST, LTK, SHCBP1L, ZNF280B, FABP2, TSR3, LOC284244, UBE2H, DDB2, TMCO1, METTL16, TDO2, VPS41,
PIGQ, DESI2, ELOA2, MST1R, WDR76, PIGN, LRRTM4, CENPI, CHMP4A, PBRM1, CENPN, MLLT10, CA5A, HPCAL4, NCBP1, NOSIP, TCP11, LOC100127886, ILK, TIMELESS, COX10, PUF60, NOL6, CRX, ARHGAP11A,
MORC1, TRIM58, DSTYK, ZDHHC8BP, CHRD, MRPL11, SSR2, CYLC2, HOXD1, RNF14, PCYT1B, INPP5D, CDH6, TTC12, HIC1, NCLN, CACNA1G, BCS1L, CDC20, ZFR2, LOC441204, DPPA4, ANKS1B, JPT2, FCGR1A,
RANBP1, SLC25A31, CDCA3, PAPOLB, GALT, TRMT9B, CASP6, GLE1, LOC644450, STAMBPL1, MOBP, FOXM1, DMC1, PCDHGA9, CCL27, MAGEB4, ASB1, BEGAIN, FCN2, DNMT3A, ZBP1, SURF2, HTR1D, FOCAD, SSTR1,
PPP2R5E, SYCP1, LAMB4, ITSN2, RFX3, ZMIZ2, PPT1, NFX1, ANXA3, C10orf88, RSBN1, EIF5, KIF24, ING4, ZNF239, CNPPD1, LINC00328, DUSP3, GABARAPL2, NIN, RNF126, CCNB1, TLE6, PLK4, LINC00837

Gene set: LCK knockdown 96h PC3
